Organism: Homo sapiens
Source: Enrichr library LINCS L1000 Chem Pert
Set type: genes differentially expressed after treatment with a drug or compound
Resource: https://clue.io/

Up-regulated or higher (131):
- PKP3 (plakophilin 3)
- ODR4 (odr-4 GPCR localization factor homolog)
- DAP (death associated protein)
- HOMER2 (homer scaffold protein 2)
- EI24 (EI24 autophagy associated transmembrane protein)
- ITGA4 (integrin subunit alpha 4)
- CYP2E1 (cytochrome P450 family 2 subfamily E member 1)
- BRD3OS (BRD3 opposite strand)
- DNMT1 (DNA methyltransferase 1)
- NR3C1 (nuclear receptor subfamily 3 group C member 1)
- CCND2 (cyclin D2)
- LINC01587 (long independently transcribed non-coding RNA 1587)
- EMILIN1 (elastin microfibril interfacer 1)
- SZRD1 (SUZ RNA binding domain containing 1)
- CALM3 (calmodulin 3)
- IRS4 (insulin receptor substrate 4)
- ARIH1 (ariadne RBR E3 ubiquitin protein ligase 1)
- ERG (ETS transcription factor ERG)
- NPBWR2 (neuropeptides B and W receptor 2)
- FLOT1 (flotillin 1)
- REEP4 (receptor accessory protein 4)
- IGHM (immunoglobulin heavy constant mu)
- CLEC16A (C-type lectin domain containing 16A)
- C1orf116 (chromosome 1 open reading frame 116)
- CDHR1 (cadherin related family member 1)
- PGAM1 (phosphoglycerate mutase 1)
- VHL (von Hippel-Lindau tumor suppressor)
- CUL9 (cullin 9)
- TAFAZZIN (tafazzin, phospholipid-lysophospholipid transacylase)
- NREP (neuronal regeneration related protein)
- HSP90B1 (heat shock protein 90 beta family member 1)
- EIF4B (eukaryotic translation initiation factor 4B)
- AP2S1 (adaptor related protein complex 2 subunit sigma 1)
- AKAP9 (A-kinase anchoring protein 9)
- BAP1 (BRCA1 associated deubiquitinase 1)
- TAF1A (TATA-box binding protein associated factor, RNA polymerase I subunit A)
- AASS (aminoadipate-semialdehyde synthase)
- ERLIN1 (ER lipid raft associated 1)
- MPZL1 (myelin protein zero like 1)
- MELK (maternal embryonic leucine zipper kinase)
- GOLGA2 (golgin A2)
- C6orf62 (chromosome 6 open reading frame 62)
- SMC1A (structural maintenance of chromosomes 1A)
- UBQLN2 (ubiquilin 2)
- AKAP8L (A-kinase anchoring protein 8 like)
- TRIM13 (tripartite motif containing 13)
- ZNF586 (zinc finger protein 586)
- CCL25 (C-C motif chemokine ligand 25)
- MTHFD2 (methylenetetrahydrofolate dehydrogenase (NADP+ dependent) 2, methenyltetrahydrofolate cyclohydrolase)
- SIGLEC8 (sialic acid binding Ig like lectin 8)
- NR0B2 (nuclear receptor subfamily 0 group B member 2)
- FOXC2 (forkhead box C2)
- NASP (nuclear autoantigenic sperm protein)
- UBE2C (ubiquitin conjugating enzyme E2 C)
- SLC25A13 (solute carrier family 25 member 13)
- PMPCA (peptidase, mitochondrial processing subunit alpha)
- PTK2B (protein tyrosine kinase 2 beta)
- MLF1 (myeloid leukemia factor 1)
- IPO7 (importin 7)
- PRPF18 (pre-mRNA processing factor 18)
- AURKA (aurora kinase A)
- DNTTIP2 (deoxynucleotidyltransferase terminal interacting protein 2)
- BCL7C (BAF chromatin remodeling complex subunit BCL7C)
- GYS1 (glycogen synthase 1)
- HUS1 (HUS1 checkpoint clamp component)
- TBC1D9B (TBC1 domain family member 9B)
- PMP22 (peripheral myelin protein 22)
- MARS1 (methionyl-tRNA synthetase 1)
- RNF19A (ring finger protein 19A, RBR E3 ubiquitin protein ligase)
- PPP1R14B (protein phosphatase 1 regulatory inhibitor subunit 14B)
- BFSP2 (beaded filament structural protein 2)
- MAB21L1 (mab-21 like 1)
- TXNRD1 (thioredoxin reductase 1)
- IFT74 (intraflagellar transport 74)
- RETREG2 (reticulophagy regulator family member 2)
- ITGB3 (integrin subunit beta 3)
- NTRK2 (neurotrophic receptor tyrosine kinase 2)
- CAPN10 (calpain 10)
- TANK (TRAF family member associated NFKB activator)
- GDI2 (GDP dissociation inhibitor 2)
- C5 (complement C5)
- AAK1 (AP2 associated kinase 1)
- DKK3 (dickkopf Wnt signaling pathway inhibitor 3)
- C3 (complement C3)
- PHGDH (phosphoglycerate dehydrogenase)
- ADH5 (alcohol dehydrogenase 5 (class III), chi polypeptide)
- NPRL3 (NPR3 like, GATOR1 complex subunit)
- LSM14A (LSM14A mRNA processing body assembly factor)
- PNLIPRP2 (pancreatic lipase related protein 2 (gene/pseudogene))
- HDC (histidine decarboxylase)
- TJAP1 (tight junction associated protein 1)
- ITGA2 (integrin subunit alpha 2)
- ABCA1 (ATP binding cassette subfamily A member 1)
- HACL2 (2-hydroxyacyl-CoA lyase 2)
- CDH3 (cadherin 3)
- NR0B1 (nuclear receptor subfamily 0 group B member 1)
- JPT2 (Jupiter microtubule associated homolog 2)
- ADCY2 (adenylate cyclase 2)
- SH3BP5 (SH3 domain binding protein 5)
- HAGH (hydroxyacylglutathione hydrolase)
- IFT122 (intraflagellar transport 122)
- DICER1 (dicer 1, ribonuclease III)
- CCL17 (C-C motif chemokine ligand 17)
- KDM4A (lysine demethylase 4A)
- ST3GAL6 (ST3 beta-galactoside alpha-2,3-sialyltransferase 6)
- HSPH1 (heat shock protein family H (Hsp110) member 1)
- DTL (denticleless E3 ubiquitin protein ligase adapter)
- HUNK (hormonally up-regulated Neu-associated kinase)
- LLPH (LLP homolog, long-term synaptic facilitation factor)
- ATP1B1 (ATPase Na+/K+ transporting subunit beta 1)
- PTPRF (protein tyrosine phosphatase receptor type F)
- P4HA2 (prolyl 4-hydroxylase subunit alpha 2)
- FAM174C (family with sequence similarity 174 member C)
- NR2F6 (nuclear receptor subfamily 2 group F member 6)
- CMAS (cytidine monophosphate N-acetylneuraminic acid synthetase)
- APOE (apolipoprotein E)
- AFF1 (ALF transcription elongation factor 1)
- DYSF (dysferlin)
- HNF4G (hepatocyte nuclear factor 4 gamma)
- POU3F2 (POU class 3 homeobox 2)
- PTPN21 (protein tyrosine phosphatase non-receptor type 21)
- CFH (complement factor H)
- RAD50 (RAD50 double strand break repair protein)
- INKA2 (inka box actin regulator 2)
- STX1A (syntaxin 1A)
- TLCD3A (TLC domain containing 3A)
- KDM5B (lysine demethylase 5B)
- RARB (retinoic acid receptor beta)
- CLIP1 (CAP-Gly domain containing linker protein 1)
- DYRK2 (dual specificity tyrosine phosphorylation regulated kinase 2)
- EPS8 (EGFR pathway substrate 8, signaling adaptor)

Down-regulated or lower (82):
- LYN (LYN proto-oncogene, Src family tyrosine kinase)
- CDHR5 (cadherin related family member 5)
- ADRB3 (adrenoceptor beta 3)
- IARS2 (isoleucyl-tRNA synthetase 2, mitochondrial)
- PTPRK (protein tyrosine phosphatase receptor type K)
- PDS5B (PDS5 cohesin associated factor B)
- AZI2 (5-azacytidine induced 2)
- CBLB (Cbl proto-oncogene B)
- HSPA1A (heat shock protein family A (Hsp70) member 1A)
- ACYP2 (acylphosphatase 2)
- RMC1 (regulator of MON1-CCZ1)
- ZMYM2 (zinc finger MYM-type containing 2)
- EPB41L2 (erythrocyte membrane protein band 4.1 like 2)
- TXNL4B (thioredoxin like 4B)
- ITSN1 (intersectin 1)
- H3C8 (H3 clustered histone 8)
- BLMH (bleomycin hydrolase)
- ATP2C2 (ATPase secretory pathway Ca2+ transporting 2)
- RXYLT1 (ribitol xylosyltransferase 1)
- ALMS1 (ALMS1 centrosome and basal body associated protein)
- NRF1 (nuclear respiratory factor 1)
- ARTN (artemin)
- ADK (adenosine kinase)
- CTTN (cortactin)
- KAZN (kazrin, periplakin interacting protein)
- CHAT (choline O-acetyltransferase)
- HNRNPL (heterogeneous nuclear ribonucleoprotein L)
- ICAM3 (intercellular adhesion molecule 3)
- NR1H2 (nuclear receptor subfamily 1 group H member 2)
- CD6 (CD6 molecule)
- GALR3 (galanin receptor 3)
- CAT (catalase)
- EYA2 (EYA transcriptional coactivator and phosphatase 2)
- IL21R (interleukin 21 receptor)
- CYTH1 (cytohesin 1)
- ARID5B (AT-rich interaction domain 5B)
- NRAS (NRAS proto-oncogene, GTPase)
- FLNB (filamin B)
- ASAP3 (ArfGAP with SH3 domain, ankyrin repeat and PH domain 3)
- DPP3 (dipeptidyl peptidase 3)
- ALDH1L1 (aldehyde dehydrogenase 1 family member L1)
- CXCL12 (C-X-C motif chemokine ligand 12)
- CSF1 (colony stimulating factor 1)
- CDK5RAP3 (CDK5 regulatory subunit associated protein 3)
- KXD1 (KxDL motif containing 1)
- FANCI (FA complementation group I)
- CYP3A43 (cytochrome P450 family 3 subfamily A member 43)
- ZNF862 (zinc finger protein 862)
- QTGAL (queuosine-tRNA galactosyltransferase)
- MAPKAPK2 (MAPK activated protein kinase 2)
- SMNDC1 (survival motor neuron domain containing 1)
- ACKR1 (atypical chemokine receptor 1 (Duffy blood group))
- CACNG2 (calcium voltage-gated channel auxiliary subunit gamma 2)
- CNDP2 (carnosine dipeptidase 2)
- ZNF451 (zinc finger protein 451)
- IFNA2 (interferon alpha 2)
- ATXN10 (ataxin 10)
- BTG4 (BTG anti-proliferation factor 4)
- ACHE (acetylcholinesterase (Yt blood group))
- ADAM22 (ADAM metallopeptidase domain 22)
- CASP2 (caspase 2)
- ANXA2P3 (annexin A2 pseudogene 3)
- ATF7IP (activating transcription factor 7 interacting protein)
- ARF1 (ARF GTPase 1)
- EFCAB14 (EF-hand calcium binding domain 14)
- FXR2 (FMR1 autosomal homolog 2)
- RASGRF1 (Ras protein specific guanine nucleotide releasing factor 1)
- IVNS1ABP (influenza virus NS1A binding protein)
- PIK3C3 (phosphatidylinositol 3-kinase catalytic subunit type 3)
- IFT81 (intraflagellar transport 81)
- ABHD5 (abhydrolase domain containing 5, lysophosphatidic acid acyltransferase)
- GOSR2 (golgi SNAP receptor complex member 2)
- ABCC6 (ATP binding cassette subfamily C member 6)
- DDX3X (DEAD-box helicase 3 X-linked)
- RBMS1 (RNA binding motif single stranded interacting protein 1)
- CDC20 (cell division cycle 20)
- GATA3 (GATA binding protein 3)
- DICER1 (dicer 1, ribonuclease III)
- ATRAID (all-trans retinoic acid induced differentiation factor)
- CPNE6 (copine 6)
- CEP164 (centrosomal protein 164)
- MMP1 (matrix metallopeptidase 1)

Gene set: CPC006 THP1 6H-piplartine-10.0
